Organism: Homo sapiens
Source: Harmonizome dataset LINCS L1000 CMAP Signatures of Differentially Expressed Genes for Small Molecules
Set type: small molecule perturbation
Association: gene-small molecule associations by differential expression of gene following small molecule perturbation
Measurement: gene expression by L1000 assay

Increased expression (68):
1060P11.3, ABCA1, AK4, ALCAM, ALOX5AP, ATF3, BASP1, BCL7B, CALU, CBLB, CD36, CIAPIN1, CLU, COL1A1, CPVL, CTSL, CUTA, CYP1B1, CYP51A1, DCUN1D4, DNAJC12, DUSP3, EBP, ELOVL6, ERG28,
FABP4, FADS1, FZD7, GEM, GNAS, GNG11, GULP1, HMGCR, HMGCS1, HNMT, IL1RN, INSIG1, KDELR3, LDLR, LSS, LY96, MAFB, MMP12, MMP19, MSMO1, NAMPT, NFKBIA, NIBAN1, NPC1, OLFML2B,
PDXK, PHLDA1, PNMA2, PSPH, RAB11FIP1, REG1A, RFC2, SCD, SGCE, SH3TC1, SLC39A14, SQLE, TBL2, TLR4, TNFAIP6, TREM1, UPP1, VGLL4

Decreased expression (38):
- MEF2C (myocyte enhancer factor 2C)
- ST6GAL1 (ST6 beta-galactoside alpha-2,6-sialyltransferase 1)
- STAT1 (signal transducer and activator of transcription 1)
- ERBB2 (erb-b2 receptor tyrosine kinase 2)
- MACF1 (microtubule actin crosslinking factor 1)
- TGFBR2 (transforming growth factor beta receptor 2)
- ITM2A (integral membrane protein 2A)
- CRIM1 (cysteine rich transmembrane BMP regulator 1)
- ADM (adrenomedullin)
- S100P (S100 calcium binding protein P)
- S100A8 (S100 calcium binding protein A8)
- TSPAN7 (tetraspanin 7)
- SCGB2A1 (secretoglobin family 2A member 1)
- ACTC1 (actin alpha cardiac muscle 1)
- IGLV3-19 (immunoglobulin lambda variable 3-19)
- ENC1 (ectodermal-neural cortex 1)
- CAV1 (caveolin 1)
- ADGRG1 (adhesion G protein-coupled receptor G1)
- IGKC (immunoglobulin kappa constant)
- TMSB15A (thymosin beta 15A)
- ITGA6 (integrin subunit alpha 6)
- PCCB (propionyl-CoA carboxylase subunit beta)
- DUSP6 (dual specificity phosphatase 6)
- DNTT (DNA nucleotidylexotransferase)
- IGHM (immunoglobulin heavy constant mu)
- AZGP1 (alpha-2-glycoprotein 1, zinc-binding)
- FGFR3 (fibroblast growth factor receptor 3)
- HES1 (hes family bHLH transcription factor 1)
- MT1E (metallothionein 1E)
- IGHD (immunoglobulin heavy constant delta)
- ORM1 (orosomucoid 1)
- PIEZO1 (piezo type mechanosensitive ion channel component 1 (Er blood group))
- PIN1 (peptidylprolyl cis/trans isomerase, NIMA-interacting 1)
- PRSS23 (serine protease 23)
- IDH2 (isocitrate dehydrogenase (NADP(+)) 2)
- WWTR1 (WW domain containing transcription regulator 1)
- PCLAF (PCNA clamp associated factor)
- ARHGAP29 (Rho GTPase activating protein 29)

Gene set: BRD-K10916986_S1527_SKB_24.0_h_10.0_um
